# BRD-K30993697_-666_MCF7_6.0_h_10.0_um

Organism: Homo sapiens
Source: Harmonizome dataset LINCS L1000 CMAP Signatures of Differentially Expressed Genes for Small Molecules
Set type: small molecule perturbation
Association: gene-small molecule associations by differential expression of gene following small molecule perturbation
Measurement: gene expression by L1000 assay

Increased expression (33):
1060P11.3 ABCB6 AKR1B10 COBL CORO1C COTL1 CYP1B1 DSE FOSL1 FZD7 G6PD GCLM GLRX HMOX1 HS3ST1 HSPA1A HSPH1 HTATIP2 KLK10 MAPT ME1 NRCAM PDGFC RAB3B RAD23B
SEL1L3 SLC1A1 SLC30A1 TGFBI TPD52L1 TRIM16 TXNRD1 WNT5A

Decreased expression (11):
APOLD1, COL3A1, CTSK, DPT, GATA3, NFIB, RNASE1, SPINK1, SPRY1, TYRP1, XIST
